Organism: Homo sapiens
Source: Enrichr library Proteomics Drug Atlas 2023
Set type: proteins whose abundance changes after treatment with a compound
Resource: https://www.nature.com/articles/s41587-022-01539-0

Up-regulated or higher (146):
ABHD4, ACBD6, ACD, ACTBL2, ADGRF1, ALDH1A2, ALDH1A3, ALDH1L2, ANKH, ANKRD24, ANO8, ANTKMT, ANTXR2, ASF1B, AUNIP, AZGP1, BAHCC1, BCAR3, BMPR1B, BSN, CCAR2, CCDC14, CCDC85B, CCDC88A, CCN3,
CCND3, CDC25B, CDKN3, CEP250, CEP72, CEP76, CHP1, CLIP2, CLK1, CLK3, CLK4, COA4, DNAH2, DUOX1, DUSP4, EGR1, EPDR1, FAM199X, FAM89A, FANCM, FBXL14, FBXO41, FOSL1, FOSL2, FRMD6,
FUT1, GAS6, GDA, GDF15, GLT8D2, GPAT3, GRAMD2B, HAS3, HIPK1, HPCAL1, ICAM5, KBTBD8, KCTD17, KIF21B, KLHDC8B, KLHL29, LENG1, MAP2, MCL1, MERTK, MIEN1, MOCS2, MT1E, MT2A, MZT2B,
NEIL3, NQO1, NQO2, NR2C2AP, NR2F2, NR4A2, NTSR1, OTUD5, PAFAH1B2, PDE8A, PEX26, PHLPP2, PIP, PLAUR, PLEKHG5, POLH, PPP2CA, PRAG1, PRELID1, RAET1G, RETSAT, RIN1, SAMD12, SAXO6, SBSN,
SDHAF4, SEC24D, SELENOW, SEMA7A, SLC26A2, SLC2A4RG, SLC31A1, SNX15, SPC24, SRXN1, STARD3NL, STOML1, TCP11L1, TFAP2E, TIGD1, TIPE1, TM7SF3, TMEM106C, TMEM242, TNFAIP8, TNFRSF1A, TNFRSF6B, TPGS1, TPST2, TRIM15,
TRIM2, TRPM4, TSC22D2, TSPYL2, TSR2, TUB, UBE2B, UNC13C, USP37, VGF, VIM, WDR25, XBP1, YAP1, ZBED6, ZNF106, ZNF449, ZNF503, ZNF580, ZNF721, ZSWIM9

Down-regulated or lower (145):
- AASS (aminoadipate-semialdehyde synthase)
- ABHD13 (abhydrolase domain containing 13)
- ADGRL1 (adhesion G protein-coupled receptor L1)
- AHR (aryl hydrocarbon receptor)
- ALG3 (ALG3 alpha-1,3- mannosyltransferase)
- ANKRD2 (ankyrin repeat domain 2)
- AP1AR (adaptor related protein complex 1 associated regulatory protein)
- APOBEC3B (apolipoprotein B mRNA editing enzyme catalytic subunit 3B)
- APOBEC3D (apolipoprotein B mRNA editing enzyme catalytic subunit 3D)
- ARHGEF40 (Rho guanine nucleotide exchange factor 40)
- ASTE1 (asteroid structure-specific endonuclease 1)
- ATF3 (activating transcription factor 3)
- ATP9A (ATPase phospholipid transporting 9A)
- BCAM (basal cell adhesion molecule (Lutheran blood group))
- BHLHE40 (basic helix-loop-helix family member e40)
- BLOC1S1 (biogenesis of lysosomal organelles complex 1 subunit 1)
- BTBD3 (BTB domain containing 3)
- CARD19 (caspase recruitment domain family member 19)
- CASP4 (caspase 4)
- CAV1 (caveolin 1)
- CC2D2A (coiled-coil and C2 domain containing 2A)
- CCDC170 (coiled-coil domain containing 170)
- CCDC71 (coiled-coil domain containing 71)
- CD320 (CD320 molecule)
- CD58 (CD58 molecule)
- CELSR2 (cadherin EGF LAG seven-pass G-type receptor 2)
- CLTCL1 (clathrin heavy chain like 1)
- CNTNAP3 (contactin associated protein family member 3)
- COL14A1 (collagen type XIV alpha 1 chain)
- COX19 (cytochrome c oxidase assembly factor COX19)
- CPA4 (carboxypeptidase A4)
- CTNNAL1 (catenin alpha like 1)
- CUX2 (cut like homeobox 2)
- CYP24A1 (cytochrome P450 family 24 subfamily A member 1)
- DCLRE1C (DNA cross-link repair 1C)
- DDX60 (DExD/H-box helicase 60)
- EGFL7 (EGF like domain multiple 7)
- ELF1 (E74 like ETS transcription factor 1)
- ELF3 (E74 like ETS transcription factor 3)
- ELF4 (E74 like ETS transcription factor 4)
- EPHA5 (EPH receptor A5)
- F10 (coagulation factor X)
- F3 (coagulation factor III, tissue factor)
- F5 (coagulation factor V)
- FAM53C (family with sequence similarity 53 member C)
- FANCL (FA complementation group L)
- FAR1 (fatty acyl-CoA reductase 1)
- FAT4 (FAT atypical cadherin 4)
- FGD6 (FYVE, RhoGEF and PH domain containing 6)
- FGFR4 (fibroblast growth factor receptor 4)
- FN1 (fibronectin 1)
- FRY (FRY microtubule binding protein)
- FUNDC2 (FUN14 domain containing 2)
- GLMP (glycosylated lysosomal membrane protein)
- GORASP1 (golgi reassembly stacking protein 1)
- GSE1 (Gse1 coiled-coil protein)
- HBA1 (hemoglobin subunit alpha 1)
- HMGCR (3-hydroxy-3-methylglutaryl-CoA reductase)
- HPCAL4 (hippocalcin like 4)
- HSD11B2 (hydroxysteroid 11-beta dehydrogenase 2)
- IFITM3 (interferon induced transmembrane protein 3)
- INPP5J (inositol polyphosphate-5-phosphatase J)
- IRF9 (interferon regulatory factor 9)
- KCTD6 (potassium channel tetramerization domain containing 6)
- KITLG (KIT ligand)
- KLK6 (kallikrein related peptidase 6)
- LTN1 (listerin E3 ubiquitin protein ligase 1)
- LYN (LYN proto-oncogene, Src family tyrosine kinase)
- LYSMD3 (LysM domain containing 3)
- MAST3 (microtubule associated serine/threonine kinase 3)
- MEX3C (mex-3 RNA binding family member C)
- MGLL (monoglyceride lipase)
- MGMT (O-6-methylguanine-DNA methyltransferase)
- MITD1 (microtubule interacting and trafficking domain containing 1)
- MKRN1 (makorin ring finger protein 1)
- MPZL2 (myelin protein zero like 2)
- MRPS14 (mitochondrial ribosomal protein S14)
- MSMO1 (methylsterol monooxygenase 1)
- MTCH2 (mitochondrial carrier 2)
- MYADM (myeloid associated differentiation marker)
- MYL9 (myosin light chain 9)
- NAGPA (N-acetylglucosamine-1-phosphodiester alpha-N-acetylglucosaminidase)
- NDUFAF4 (NADH:ubiquinone oxidoreductase complex assembly factor 4)
- NDUFS7 (NADH:ubiquinone oxidoreductase core subunit S7)
- NR4A1 (nuclear receptor subfamily 4 group A member 1)
- NSUN3 (NOP2/Sun RNA methyltransferase 3)
- NUDT14 (nudix hydrolase 14)
- OTX1 (orthodenticle homeobox 1)
- PCMTD1 (protein-L-isoaspartate (D-aspartate) O-methyltransferase domain containing 1)
- PDE3B (phosphodiesterase 3B)
- PHLPP1 (PH domain and leucine rich repeat protein phosphatase 1)
- PLIN2 (perilipin 2)
- PLOD2 (procollagen-lysine,2-oxoglutarate 5-dioxygenase 2)
- PRMT6 (protein arginine methyltransferase 6)
- PRXL2C (peroxiredoxin like 2C)
- PSEN2 (presenilin 2)
- PTPN13 (protein tyrosine phosphatase non-receptor type 13)
- PUS10 (pseudouridine synthase 10)
- R3HDM4 (R3H domain containing 4)
- RAB40C (RAB40C, member RAS oncogene family)
- RABEP2 (rabaptin, RAB GTPase binding effector protein 2)
- RIC1 (RIC1 partner of RAB6A GEF complex)
- RND3 (Rho family GTPase 3)
- RNF145 (ring finger protein 145)
- RNF185 (ring finger protein 185)
- RNF19B (ring finger protein 19B)
- RSPRY1 (ring finger and SPRY domain containing 1)
- SC5D (sterol-C5-desaturase)
- SEMA3C (semaphorin 3C)
- SERAC1 (serine active site containing 1)
- SERGEF (secretion regulating guanine nucleotide exchange factor)
- SGSH (N-sulfoglucosamine sulfohydrolase)
- SIAH1 (siah E3 ubiquitin protein ligase 1)
- SLC11A2 (solute carrier family 11 member 2)
- SLC19A2 (solute carrier family 19 member 2)
- SLC2A3 (solute carrier family 2 member 3)
- SLC38A2 (solute carrier family 38 member 2)
- SNAP91 (synaptosome associated protein 91)
- SNX21 (sorting nexin family member 21)
- SON (SON DNA and RNA binding protein)
- SOX4 (SRY-box transcription factor 4)
- STEAP3 (STEAP3 metalloreductase)
- STXBP5 (syntaxin binding protein 5)
- STYK1 (STY kinase 1)
- SVIP (small VCP interacting protein)
- SYBU (syntabulin)
- TDRKH (tudor and KH domain containing)
- TIMP2 (TIMP metallopeptidase inhibitor 2)
- TMEM135 (transmembrane protein 135)
- TMEM177 (transmembrane protein 177)
- TNNI3 (troponin I3, cardiac type)
- TP53 (tumor protein p53)
- TRIB1 (tribbles pseudokinase 1)
- TSPAN31 (tetraspanin 31)
- TYSND1 (trypsin like peroxisomal matrix peptidase 1)
- USP53 (ubiquitin specific peptidase 53)
- VSIR (V-set immunoregulatory receptor)
- VWDE (von Willebrand factor D and EGF domains)
- ZBED8L (ZBED8 like)
- ZCCHC14 (zinc finger CCHC-type containing 14)
- ZFP64 (ZFP64 zinc finger protein)
- ZNF428 (zinc finger protein 428)
- ZNF57 (zinc finger protein 57)
- ZNF576 (zinc finger protein 576)
- ZNF584 (zinc finger protein 584)

Gene list: TC-N 22A
